Organism: Rattus norvegicus
Source: Enrichr library DrugMatrix
Set type: genes differentially expressed in rat or human cells and tissues after a compound
Resource: https://ntp.niehs.nih.gov/drugmatrix/

Up-regulated or higher (281):
Abca8a Abcb11 Abcb6 Abhd14b Acaa2 Acadl Acly Acss2 Acyp1 Adh1c Adora3 Adra1b Auh Ahcy Akr1c14 Akr1d1 Alad Amacr Amfr Apoa2 Apoe Arf4 Armc1 As3mt Asgr2
Aspg Tat Atp1b1 Atp5mc1 Azgp1 Baat Bach1 Banf1 Bet1 Bsg Btf3 C10h5orf15 C18h18orf32 C1h11orf58 C3 C4bpa C4bpb Canx Capn15 Ccdc126 Cd302 Cdc50a Chtopl1 Cib1 Cldn3
Clk4 Comt Copz1 Cox7b Cpn1 Crmp1 Cyb5a Cyp2a2 Cyp2c6 Cyp3a18 Cyp3a23-3a1 Cyp51 Cyp7a1 Dapk1 Ddx6 Dgat2 Dnajc3 Uox Dohh Dpyd Dsp Dusp2 Dusp3 Ebp Eef1b2
Eif2s2 Eif4a1 Eif4g2 Enpp2 Faap24 Fabp1 Fasn Fcgrt Fgb Fkbp1a Fmo1 Fmo5 Foxa3 Gabarap Gatad2b Gbe1 Gc Gck Gda Gdi2 Glul Gnmt Gnpnat1 Gpha2 Gys2
Hand1 Hmga2 Hmgb1 Hmgcr Hp Hpn Hprt1 Hsd17b2 HSD3B Hspa5 Idi1 Igfbp3 Il6r Inhbe Isca2 Ivns1abp Jagn1 Jkamp Katnbl1 Kcna2 Kdelr1 Khk Pnp Klkb1 Kmt2b
Lage3 Lamtor1 Larp4b Lcn2 Lmbrd1 LOC679725 Lrp1 Lrpap1 Lrrc57 Lsm5 Lss Ltn1 Mag Manf Map2k5 Mat1a Mdh2 Med11 Mgat1 Mgp Mmgt2 Mrps5 Msmo1 Mtarc1 Mtss1
Mvd Myadm Naxe Ndel1 Nipsnap1 Nt5m Nudt4 Orm1 Osbpl9 Pabir1 Pah Papss1 Pawr Pcf11 Pdrg1 Pecr Pemt Perp Pgam1 Pigr Pkdcc Pklr Plec Pmvk Pc
Polg2 Popdc2 Ppa1 Ppif Ppp4r3a Prdx1 Prdx2 Proc Prodh2 Prph Psma5 Psmb4 Psmd13 Psmd4 Pts Pxmp2 Pxmp4 R3hdm1 Rai14 Ran Rcl1 Rdh11 Rdh16 Reep6 Retreg1
Retsat RGD1565157 Rnf139 Rpl10 Rpl10a Rpl32 Rpl6 Rps10 Rps15 Rps19 Rps8 Rpsa Rrbp1 Rrp7a Sar1b Sc5d Sdf2l1 Sdhd Sec11a Sec23b Selenof Serpina10 Serpina3c Serpina3m Serpina3n
Serping1 Sert1 Sfr1 Slc25a33 Slc2a2 Slc2a5 Slc37a4 Slc38a3 Slpi Smad5 Spcs3 Sptbn1 Srd5a1 Ssr2 Ssr3 Stap2 Stat2 Stat3 Strap Stt3b Sult1a1 Sult1e1 Sult2a1 Sumo3 Taf4
Tfrc Thada Tmed2 Tmed7 Tmed9 Tmem126a Tmem14c Tmem176a Tmem97 Tnf Tnfrsf9 Top1 Tpsb2 Tpt1 Tsku Tst Tuba1b Ubl3 Ubxn6 Ufsp2 UGT1A6 Uqcrh Uso1 Usp2 Vps51
Wdfy1 Ybx1 Ybx3 Ywhag Zc3h15-ps3 Zfp189

Down-regulated or lower (319):
Abat, Apcs, Ndufa5, Nfe2l2, Shmt2, Apoa1, Nedd4, Ces1e, Tsc22d1, Cd74, St3gal6, Ebpl, Rpl18, Btg2, Mpc1, Lamtor2, Pon1, Prdx4, Mpnd, Sparc, Nupr1, Atp6v1h, Tollip, LOC100912041, Fcf1,
Kmo, Vrk3, Eef2, Psmd12, Mrps23, Ier2, Sigmar1, Eci3, Hacl1, Ugdh, Zfp36, Mgmt, Ndufb5, Cyp2j3, Fads1, Timm23, G0s2, Ldha, Pnrc1, Ei24, Park7, Crot, Micos10, Stmn1, Vdac2,
Tmem183a, Snx3, Ces1c, Wbp2, Cdc42, Fzd5, Atp5mc3, Stradb, Hrg, Lgals8, LOC120101643, Rnase4, Tmem205, Scp2, Coa5, G6pd, Hnrnpk, Acox2, Zfp469, Rnf10, Cpt1a, Mtarc2, RT1-Da, Kctd6, Depp1,
H1f0, Cpb2, Mgst1, Rps20, Tcp1, Gsta2, Akr7a3, Zfc3h1, Pacc1, Wdr83os, Gadd45gip1, Masp2, Gucy1b2, Ubqln1, Acsl1, Ephx2, Cars1, Pgrmc2, Gckr, Mst1, Acat1, Mrps12, Mbl1, Kank1, Smpd1,
Txn1, Fbl, Slc22a7, Adipor2, Slc39a4, Kat2b, Psmb3, Aifm1, Etf1, Clec4f, Slc22a18, Stac3, Nsdhl, Acaa1b, Rbp1, Dcxr, Cdo1, Pcca, Cisd1, Cstb, Gclm, Cyp2c11, Rdh7, Rnf19a, Rpl39,
Degs1, Nipsnap3a, Rps6, Nptxr, Cyp2f4, Ftcd, Copb2, Rida, Msrb1, Farsb, Dio1, Tmem39b, G6pc1, Ccs, Pgrmc1, Dus1l, Dnpep, Nr1i2, Fbxo9, Lhpp, Icam1, Psme1, Nme3, Abcb10, Atp5pb,
Sf3b2, Selenbp1, Psme4, Zfand6, Pgk1, Pyroxd2, Mrfap1, Psme2, Hao2, Slc25a25, Clpx, Pck1, Kdelr2, Hspe1, Fth1, Txndc12, Mif, Nme2, Stard10, Rtl8a, Acadm, Ugt2b15, Churc1, Gars1, Cept1,
Hsd17b6, Kynu, Yipf1, Dnajc12, Arhgef19, Clu, Sult1b1, Chmp5, Bri3, Dpys, Sdhb, Macrod1, Cideb, Cp, Ndufb11, Oaf, Hadh, Hal, C9, C13h1orf115, Zfp36l1, Slc22a1, Echs1, Osgin1, Hsd3b7,
Sod1, Cdh17, Echdc2, Use1, Cul3, Fabp7, Immt, Vtn, SULT1C1, Itih3, Atp5f1c, Agxt2, Psma6, Fahd2a, Anp32a, Swi5, Pttg1ip, Cela1, Cpq, Cyp2e1, Spp2, Gstt3, Nr1h3, Ssna1, Naxd,
Slc25a30, Psma2, Tacr1, Rpl23, Ostf1, Xpo1, Fbp1, Pgap6, Hibadh, Shfl, Dlc1, Nr1h4, Cxcl12, Cyp4f6, Abhd2, Ypel3, Sod2, Grhpr, Mfn2, Lcat, Tmbim6, Cth, Tubb4b, Rack1, Fetub,
Lrpprc, Slc6a13, Gamt, Cops9, Otc, Plekhf1, Nrbp2, Cfi, Anapc5, Ndufs7, Ccl6, Nrep, Anapc11, Dpf1, Upb1, Rps11, Plau, Wdr12, Vegfa, Asic3, Dpp7, LOC685548, Alb, Rhot1, Npm1,
Apoa5, Ldhal1, Sccpdh, Aldh6a1, Slc16a1, Steap3, Ddc, Ppdpf, Cd14, Cavin3, Xylb, Wfdc2, Cd1d1, Apoc1, Plg, Aldh3a2, Mrps7, Nit1, Lamp2, Pccb, Ovca2, Plekhb1, Ephx1, Ip6k1, Cnppd1,
Puf60, Polr2f, Ikzf5, Havcr1, Rcbtb2, Gstm1, Gsta3, Ugp2, Mrps33, Decr1, Insig2, Txnip, Tns1, Slco2b1, Bkgd, Adtrp, Ywhah, Ca3, Hnrnpm

Gene set: Bisphenol A-100 mg/kg in Corn Oil-Rat-Liver-0.25d
